Organism: Homo sapiens
Source: Enrichr library LINCS L1000 Chem Pert Consensus Sigs
Set type: genes differentially expressed after treatment with a drug or compound
Resource: https://maayanlab.cloud/sigcom-lincs/#/Download

Up-regulated or higher (243):
SLC43A3, RRM2, JADE2, SCGB2A1, GALNT6, PPP1R1A, RBPMS, NUCLEOLIN, ADAR, SPINK1, IGSF3, GAL, PRTN3, GSR, ARNT2, ATP2A3, CELSR1, GSTA1, AEBP1, SPDEF, CYP2A6, PTPRC, TTC39A, MCM6, RGS19,
CST7, SLPI, DCPS, ABHD6, CARD10, AZU1, LTBP1, CTPS1, CTSZ, PFKP, HAS2, EHD2, UCP2, SLC2A3, IGF2BP3, ADH1B, CAPN15, PLCXD1, LY6E, HILPDA, PRKAR2B, CAMK2N1, CALR, MGAM, CANT1,
BCAT2, HIP1, INAVA, IL1RAP, SCGB2A2, GATA2, PTPRZ1, CP, TCF4, SLC25A13, CBS, PCNA, RASL12, MFAP4, SUV39H1, PIEZO2, CXCL2, BHMT, HSPA8, FBN2, CBX5, NES, LAMB1, MBOAT7, IFRD2,
POGK, PTP4A3, APH1A, IMPA2, KRT14, EPCAM, GPI, SHOX2, FEN1, GYS1, PITX1, CTSG, NUDT3, TACC3, FRS2, ERBB3, OXA1L, SPRY1, ZNF395, LRP2, PDZK1, SNX7, LPCAT1, SORL1, NREP,
HK2, AQP3, RPS4Y1, MTA1, ZWINT, EML4, BAHCC1, FAM86B1, CYP2J2, NUP62, INSIG1, DLD, CLC, LTF, RGS5, LGALS3BP, CTPS2, OSBPL1A, KRT15, CGA, CA2, CTNS, CPB1, IFIT1, EPB41L3,
RTN2, SCGB1D2, SLIT2, HOXB2, ARG1, VTCN1, EPB41L1, SMC1A, PEG10, RBP4, UGT2B17, KCNS3, PNMA2, SLC3A1, MCM5, RET, CA12, AZGP1, SLC29A1, RRS1, CASD1, DTX4, MCM3, KRT19, CNPY3,
SLC75A1, ADH1C, B4GALT5, C1QBP, SLC22A1, YWHAH, YEATS4, PCOLCE, CBX1, LMNB1, TCN1, UGT2B4, CX3CR1, SIRT3, AHNAK2, WFDC2, GATM, GTF2I, RCAN1, PLIN1, KCNJ15, PGAP2, CRABP2, TNFRSF21, PPP2R1B,
BHMT2, ADCY1, PCOLCE2, ALOX5AP, GALNT14, NAMPT, PXDN, STEAP3, GAREM1, CYB5R2, TBL1X, MEST, TFPI2, DENND1B, CYREN, AKR1C2, HNRNPA2B1, ANPEP, LAMA4, FCER1A, GPR37, TPBG, HP, CREB1, OLFM1,
SUPT16H, FASN, ASPA, TGFB3, USP21, SUPV3L1, CBX6, GRK2, HMGCS2, TLN1, INTS3, LRIG1, PTBP3, FZD2, PTPN13, EGLN3, SSBP2, ETS1, TYMS, MELK, TENM3, XBP1, HNRNPD, CDC42EP1, KHNYN,
BEX1, SRC, CDKN2A, MID1IP1, ELN, MBP, THBS2, PAXIP1, CAPN1, TFR2, ITPKB, PRODH, ISL1, CPA3, PLAT, IPO9, AUTS2, GOT2

Down-regulated or lower (242):
GNG10, PTCH1, ALAS2, SULF1, MT2A, CD44, NUPR1, WWTR1, MT1HL1, PHLDA2, CMPK1, SCML1, AHSP, CYP1B1, CCL20, SNAP25, NUP58, ARL4A, SLC31A2, IL13RA2, TSPAN4, CTSB, NT5E, SIK1, NFAT5,
KLHL21, CRNN, TMEM14B, PPP3CA, CAV1, FGF13, LAMC2, SPCS1, ANXA5, NPDC1, RSRP1, FKBP1B, CSGALNACT1, NANS, UNC50, ISCU, WWOX, GAD1, OPTN, PLCB1, MT1M, FOSB, GNAI1, RUBCNL, RBP1,
TNFSF9, DRC9, HOPX, GALNT1, ATP6V0B, BIRC3, PHF1, SERPINB6, EIF5A, ATP6V1D, STOM, MXRA7, ACAT2, CEMIP, TIMP1, FN1, GPM6A, NPC2, UFM1, TSPAN7, CALHM2, TUT7, AVPI1, ADAMDEC1, REG3A,
PENK, FASTKD5, WIF1, IRF6, MAB21L2, RPS27L, DSP, CASP10, S100A10, PRKACB, DES, CD70, IER3, CD55, VEGFC, OLFM4, LMO4, IFI27, HSD17B12, LGALS1, ELOVL5, ARPP19, CDK19, SAT1, FAM8A1,
METRN, ID4, CCL18, TAC1, SPARC, GPA33, FGF9, TMPRSS2, TIPARP, CLDN1, ZBED2, GLS, SPARCL1, SCPEP1, SYT1, LEPROT, ARG2, PIEZO1, CST3, MT1G, DYNC1I1, PSAP, PMEPA1, DUSP5, TNFSF10,
LAGE3, PAN2, HERPUD1, QKI, MT1H, MAP1LC3B, SLC30A1, RHCG, POLR1D, PIP5K1B, SERPINB9, NCAM1, CHMP4A, STK38L, SLC4A1, MDFIC, PLA2G2A, MMP7, TRAPPC3, CDKN1A, GJA1, TMEM59, IRS2, CXCL9, MGP,
OSBPL8, ATF3, GABARAPL2, DUOX2, LRP4, GPX3, SLC39A4, CCN1, GEM, ATOX1, SERINC5, NR4A1, GNPTAB, PRP4K, EDN3, TGFBI, LGALS3, BTN2A2, NINL, NEU1, SEC61B, MT1F, CD46, TCEAL9, CCL5,
EPHB2, CXCL13, GMPR, ABHD4, SGK1, HLA-B, RNF11, LY75, FUCA1, EPS8, NCOA4, PALLD, TXNL4B, LGR5, FIS1, HEXB, FAM171A1, CHRDL1, PCP4, CAPG, CD59, IRF8, CTSK, C2CD2, CXCL10,
MAMLD1, MT1X, HEBP1, DPEP1, SERPINA3, NR4A2, RAMP1, MMP12, KLF4, COL11A1, HECA, CSTA, ISG15, TNFAIP3, PCCA, CCN2, RNF167, FZD6, HLA-DOB, TPM2, ADI1, MMP1, ATP6V1G1, IFITM1, ITGAV,
MT1E, SEMA3C, ZNF443, STAR, COX4I1, COQ8A, IFT25, GRHL2, RND3, OSTM1, COX7A1, CHPT1, GADD45B, QPCT, CRAT, MSX1, DNAJA3

Gene list: CP-724714
